Organism: Homo sapiens
Source: Enrichr library LINCS L1000 Chem Pert
Set type: genes differentially expressed after treatment with a drug or compound
Resource: https://clue.io/

Up-regulated or higher (46):
ALDH1A3, AMIGO2, ANXA11, APOL1, C3, CCDC92, CD47, CDKN1C, CST3, CX3CR1, DEPP1, DUSP22, ELF3, FOSL2, GBP2, GPRC5A, HOXA5, IGFBP7, IRS2, JAG1, KCTD12, LCN2, LOC100505650, MAFF, MBNL2,
MSLN, MVP, NFKBIA, OBSL1, PSMB8, PYGL, RPS11, SAT1, SCGB2A1, SERPINB1, SLC2A3, SMAD3, TACSTD2, TM4SF1, TNFAIP2, TNFAIP3, TNFSF10, TSC22D1, VSNL1, WFDC2, ZFPM2

Down-regulated or lower (33):
- C1QA (complement C1q A chain)
- CD24 (CD24 molecule)
- COL11A1 (collagen type XI alpha 1 chain)
- CREB1 (cAMP responsive element binding protein 1)
- CXCL12 (C-X-C motif chemokine ligand 12)
- CXCL14 (C-X-C motif chemokine ligand 14)
- DPP4 (dipeptidyl peptidase 4)
- DTL (denticleless E3 ubiquitin protein ligase adapter)
- FAS (Fas cell surface death receptor)
- GATM (glycine amidinotransferase)
- GPI (glucose-6-phosphate isomerase)
- GPM6B (glycoprotein M6B)
- GUCY1A1 (guanylate cyclase 1 soluble subunit alpha 1)
- HPGD (15-hydroxyprostaglandin dehydrogenase)
- IGHM (immunoglobulin heavy constant mu)
- LMO3 (LIM domain only 3)
- MARCHF6 (membrane associated ring-CH-type finger 6)
- MSN (moesin)
- MTERF3 (mitochondrial transcription termination factor 3)
- MYBL1 (MYB proto-oncogene like 1)
- MYLK (myosin light chain kinase)
- NRIP1 (nuclear receptor interacting protein 1)
- PAEP (progestagen associated endometrial protein)
- PCDH9 (protocadherin 9)
- PTDSS1 (phosphatidylserine synthase 1)
- PTN (pleiotrophin)
- S100A2 (S100 calcium binding protein A2)
- SATB1 (SATB homeobox 1)
- SUPV3L1 (Suv3 like RNA helicase)
- TMEM158 (transmembrane protein 158)
- TPR (translocated promoter region, nuclear basket protein)
- TSPAN13 (tetraspanin 13)
- WNT5A (Wnt family member 5A)

Gene list: LJP005 SKBR3 24H-GSK-690693-1.11
